Organism: Homo sapiens
Source: Enrichr library LINCS L1000 Chem Pert
Set type: genes differentially expressed after treatment with a drug or compound
Resource: https://clue.io/

Up-regulated or higher (75):
- CHP2 (calcineurin like EF-hand protein 2)
- ZNF10 (zinc finger protein 10)
- ALDH1A3 (aldehyde dehydrogenase 1 family member A3)
- PTMA (prothymosin alpha)
- DSTNP2 (DSTN pseudogene 2)
- CCL17 (C-C motif chemokine ligand 17)
- IER3IP1 (immediate early response 3 interacting protein 1)
- SHTN1 (shootin 1)
- DTNA (dystrobrevin alpha)
- TCF12 (transcription factor 12)
- MTMR7 (myotubularin related protein 7)
- TG (thyroglobulin)
- PRAMEF11 (PRAME family member 11)
- NOX4 (NADPH oxidase 4)
- MAP2K2 (mitogen-activated protein kinase kinase 2)
- CYP1A2 (cytochrome P450 family 1 subfamily A member 2)
- PPAN (peter pan homolog)
- EXT1 (exostosin glycosyltransferase 1)
- ATP6V0A1 (ATPase H+ transporting V0 subunit a1)
- GYG2 (glycogenin 2)
- ST8SIA3 (ST8 alpha-N-acetyl-neuraminide alpha-2,8-sialyltransferase 3)
- HAVCR1 (hepatitis A virus cellular receptor 1)
- CLTA (clathrin light chain A)
- PLCE1 (phospholipase C epsilon 1)
- PTPN22 (protein tyrosine phosphatase non-receptor type 22)
- LILRB3 (leukocyte immunoglobulin like receptor B3)
- PURA (purine rich element binding protein A)
- KANSL1L (KAT8 regulatory NSL complex subunit 1 like)
- CD44 (CD44 molecule (IN blood group))
- PAX4 (paired box 4)
- EPS8L2 (EPS8 signaling adaptor L2)
- CLCN4 (Cl-/H+ antiporter 4)
- APOOL (apolipoprotein O like)
- EIF2S1 (eukaryotic translation initiation factor 2 subunit alpha)
- COL4A3 (collagen type IV alpha 3 chain)
- NBR1 (NBR1 autophagy cargo receptor)
- C2orf68 (chromosome 2 open reading frame 68)
- AMDHD2 (amidohydrolase domain containing 2)
- BAZ2A (bromodomain adjacent to zinc finger domain 2A)
- HUS1 (HUS1 checkpoint clamp component)
- ANGPT2 (angiopoietin 2)
- BPHL (biphenyl hydrolase like)
- CASP1 (caspase 1)
- JUN (Jun proto-oncogene, AP-1 transcription factor subunit)
- NOTCH2 (notch receptor 2)
- ERBIN (erbb2 interacting protein)
- PTPRC (protein tyrosine phosphatase receptor type C)
- MEIS3P1 (Meis homeobox 3 pseudogene 1)
- ZKSCAN4 (zinc finger with KRAB and SCAN domains 4)
- CXCR4 (C-X-C motif chemokine receptor 4)
- MT1G (metallothionein 1G)
- ITGA2B (integrin subunit alpha 2b)
- HNRNPA3 (heterogeneous nuclear ribonucleoprotein A3)
- NCR3 (natural cytotoxicity triggering receptor 3)
- AGER (advanced glycosylation end-product specific receptor)
- EFR3B (EFR3 homolog B)
- NCK1 (NCK adaptor protein 1)
- C2orf72 (chromosome 2 open reading frame 72)
- FAM234B (family with sequence similarity 234 member B)
- NCK2 (NCK adaptor protein 2)
- RALBP1 (ralA binding protein 1)
- NOS2 (nitric oxide synthase 2)
- COX7C (cytochrome c oxidase subunit 7C)
- C11orf58 (chromosome 11 open reading frame 58)
- ASPH (aspartate beta-hydroxylase)
- POLB (DNA polymerase beta)
- RENBP (renin binding protein)
- SLC66A2 (solute carrier family 66 member 2)
- EPS15 (epidermal growth factor receptor pathway substrate 15)
- BBIP1 (BBSome interacting protein 1)
- ALG8 (ALG8 alpha-1,3-glucosyltransferase)
- DDX31 (DEAD-box helicase 31)
- ISG20L2 (interferon stimulated exonuclease gene 20 like 2)
- NOTCH2NLA (notch 2 N-terminal like A)
- DRP2 (dystrophin related protein 2)

Down-regulated or lower (73):
- ACTL7A (actin like 7A)
- ADAM23 (ADAM metallopeptidase domain 23)
- ALG6 (ALG6 alpha-1,3-glucosyltransferase)
- ANKRD10 (ankyrin repeat domain 10)
- ANO1 (anoctamin 1)
- ANXA11 (annexin A11)
- AP1M2 (adaptor related protein complex 1 subunit mu 2)
- ARHGAP25 (Rho GTPase activating protein 25)
- ARHGAP35 (Rho GTPase activating protein 35)
- ART1 (ADP-ribosyltransferase 1)
- ASGR2 (asialoglycoprotein receptor 2)
- ASMT (acetylserotonin O-methyltransferase)
- ATXN7L1 (ataxin 7 like 1)
- AURKA (aurora kinase A)
- BAMBI (BMP and activin membrane bound inhibitor)
- BLOC1S1 (biogenesis of lysosomal organelles complex 1 subunit 1)
- BSPRY (B-box and SPRY domain containing)
- CASP10 (caspase 10)
- CCHCR1 (coiled-coil alpha-helical rod protein 1)
- CD8B (CD8 subunit beta)
- CHMP6 (charged multivesicular body protein 6)
- COL6A1 (collagen type VI alpha 1 chain)
- CORO1A (coronin 1A)
- CPNE6 (copine 6)
- CRB1 (crumbs cell polarity complex component 1)
- CREBL2 (cAMP responsive element binding protein like 2)
- CROCC (ciliary rootlet coiled-coil, rootletin)
- CYLD (CYLD lysine 63 deubiquitinase)
- CYP27B1 (cytochrome P450 family 27 subfamily B member 1)
- DNASE1L1 (deoxyribonuclease 1 like 1)
- DUSP10 (dual specificity phosphatase 10)
- DVL2 (dishevelled segment polarity protein 2)
- EED (embryonic ectoderm development)
- EGFR (epidermal growth factor receptor)
- ELAVL1 (ELAV like RNA binding protein 1)
- ELK4 (ETS transcription factor ELK4)
- ERVMER34-1 (endogenous retrovirus group MER34 member 1, envelope)
- EVL (Enah/Vasp-like)
- FGF6 (fibroblast growth factor 6)
- FKBP4 (FKBP prolyl isomerase 4)
- GABRA4 (gamma-aminobutyric acid type A receptor subunit alpha4)
- HAND2 (heart and neural crest derivatives expressed 2)
- HCN2 (hyperpolarization activated cyclic nucleotide gated potassium and sodium channel 2)
- HEG1 (heart development protein with EGF like domains 1)
- HEMK1 (HemK methyltransferase 1, mitochondrial release factors N(5)-glutamine)
- HESX1 (HESX homeobox 1)
- HGD (homogentisate 1,2-dioxygenase)
- HROB (homologous recombination factor with OB-fold)
- IFT74 (intraflagellar transport 74)
- IGHM (immunoglobulin heavy constant mu)
- JMJD6 (jumonji domain containing 6, arginine demethylase and lysine hydroxylase)
- KHDC4 (KH domain containing 4, pre-mRNA splicing factor)
- KLHL21 (kelch like family member 21)
- LHX1 (LIM homeobox 1)
- LIPA (lipase A, lysosomal acid type)
- MAP2K5 (mitogen-activated protein kinase kinase 5)
- MIF (macrophage migration inhibitory factor)
- MOK (MOK protein kinase)
- NOSIP (nitric oxide synthase interacting protein)
- NUP93 (nucleoporin 93)
- OASL (2'-5'-oligoadenylate synthetase like)
- PCM1 (pericentriolar material 1)
- PFKL (phosphofructokinase, liver type)
- PHKB (phosphorylase kinase regulatory subunit beta)
- PSMD2 (proteasome 26S subunit ubiquitin receptor, non-ATPase 2)
- PSME2 (proteasome activator subunit 2)
- RPIA (ribose 5-phosphate isomerase A)
- SLC25A14 (solute carrier family 25 member 14)
- SQOR (sulfide quinone oxidoreductase)
- STAT5B (signal transducer and activator of transcription 5B)
- TP53BP1 (tumor protein p53 binding protein 1)
- TSR3 (TSR3 ribosome maturation factor)
- ZNF586 (zinc finger protein 586)

Gene set: CPC013 HCC515 6H-c3393m50-10.0
